oxprenolol-7225
Homo sapiens, Harmonizome dataset CMAP Signatures of Differentially Expressed Genes for Small Molecules

Set type: small molecule perturbation
Association: gene-small molecule associations by differential expression of gene following small molecule perturbation
Measurement: gene expression by microarray

Increased expression (98):
ABCF2, ACKR5, ACVR1B, AK2, ALDH1A2, APBB2, APOC1, ARMC8, ASAP3, BAZ1B, BCL9, CA11, CACNB1, CASP8, CD53, CHRNA6, CHST1, CLCA1, CLCN7, CLEC10A, CNMD, CPD, CREBZF, CSF1, CYTH1,
DLK2, DOK4, EFNB3, ERAP1, FBXL2, FBXO22, FILIP1L, GBP1, GFI1, GOLGA8A, GRK4, GSN, GUCY2D, GYPB, HCRTR2, HDLBP, HFE, HIPK3, HOXC8, ICOSLG, LEPR, LSM14B, LZTR1, MARK2, NDRG2,
NPY5R, NRG2, PAX8, PBXIP1, PCOTH, PPP4R4, PRAMEF12, PRSS16, PSD3, PTPN11, PTPN2, RAC2, RASL12, RETREG1, RPS14, RTN2, SAT1, SCN10A, SCN1B, SGSM3, SIGLEC8, SLC23A2, SLC67A1-AS, SLC7A9, SNN,
SNX13, SOS2, SPTAN1, ST3GAL5, STXBP6, THRB, TMEM120B, TMEM63A, TRAF3IP3, TTLL5, TUBA3C, UBA6, USP34, VAV2, VPS13B, WNT16, WSCD1, XYLB, YY2, ZNF345, ZNF37BP, ZNF74, ZNF862

Decreased expression (100):
ABLIM3, ACAD10, ACTN4, ADGRE5, ANXA2P3, ARSB, BMERB1, C1orf159, CCDC85C, CENPT, CHMP6, CHMP7, CHPF, CTAGE9, CTNNBIP1, DCAF17, DEAF1, DFFB, DSCAM, DUSP2, DYRK4, ENTPD7, FBRS, FBXL6, FBXO2,
FOSL1, FSTL3, GAN, GFOD1, GFPT2, GNA12, GNL3LP1, GPATCH3, GPR87, GPRASP1, GUSBP3, H2BC4, KIF1B, LIN7B, LOC257152, LONP2, LYRM9, MAN2C1, MAPKBP1, MICAL1, MICALL2, MMP15, MON1B, MT1H, MUM1,
NBEAL2, NRSN2, NSMF, NUP42, ORAI3, OXCT1, PC, PCBP4, PGPEP1, PIP5K1C, POLR1G, PPP4R3B, RECQL4, RHPN1-AS1, RIBC2, ROM1, SCAP, SECISBP2, SEMA4D, SLC35C1, SLC36A1, SLC68A1, SNAPC2, SREBF1, STX5,
TBC1D10B, TBX19, TCTA, TJP3, TOM1, TRMT13, TRNAU1AP, TRPM4, TUBA3D, ULK1, USB1, VGF, VWA1, WDR62, ZBTB6, ZFHX3, ZNF14, ZNF16, ZNF212, ZNF276, ZNF282, ZNF468, ZNF473, ZNF557, ZNHIT2
